Organism: Homo sapiens
Source: Enrichr library LINCS L1000 Chem Pert
Set type: genes differentially expressed after treatment with a drug or compound
Resource: https://clue.io/

Up-regulated or higher (39):
- ADAMTS5 (ADAM metallopeptidase with thrombospondin type 1 motif 5)
- AKR1B1 (aldo-keto reductase family 1 member B)
- ASNS (asparagine synthetase (glutamine-hydrolyzing))
- BHLHE40 (basic helix-loop-helix family member e40)
- CBLB (Cbl proto-oncogene B)
- CEBPD (CCAAT enhancer binding protein delta)
- DAPK1 (death associated protein kinase 1)
- DNAJC12 (DnaJ heat shock protein family (Hsp40) member C12)
- DUSP6 (dual specificity phosphatase 6)
- EGR1 (early growth response 1)
- EPS8 (EGFR pathway substrate 8, signaling adaptor)
- FAM13A (family with sequence similarity 13 member A)
- GDF15 (growth differentiation factor 15)
- GOLGA8A (golgin A8 family member A)
- HERPUD1 (homocysteine inducible ER protein with ubiquitin like domain 1)
- HMOX1 (heme oxygenase 1)
- IGF1 (insulin like growth factor 1)
- IGFBP1 (insulin like growth factor binding protein 1)
- IGFBP2 (insulin like growth factor binding protein 2)
- ITM2A (integral membrane protein 2A)
- JUN (Jun proto-oncogene, AP-1 transcription factor subunit)
- KAT6B (lysine acetyltransferase 6B)
- KLHL24 (kelch like family member 24)
- KLK7 (kallikrein related peptidase 7)
- KRT7 (keratin 7)
- MYC (MYC proto-oncogene, bHLH transcription factor)
- NFIL3 (nuclear factor, interleukin 3 regulated)
- PEG3 (paternally expressed 3)
- PLAT (plasminogen activator, tissue type)
- PMAIP1 (phorbol-12-myristate-13-acetate-induced protein 1)
- POLG2 (DNA polymerase gamma 2, accessory subunit)
- PTN (pleiotrophin)
- SAT1 (spermidine/spermine N1-acetyltransferase 1)
- SOX4 (SRY-box transcription factor 4)
- SPRY1 (sprouty RTK signaling antagonist 1)
- STX1A (syntaxin 1A)
- TFPI2 (tissue factor pathway inhibitor 2)
- TSC22D3 (TSC22 domain family member 3)
- ZNF451 (zinc finger protein 451)

Down-regulated or lower (45):
JMJD6, CLEC11A, LAMP3, SDC1, ALDH1A3, MAT2A, FGFR2, COQ8A, DKK1, TSPAN13, SRGN, EFEMP1, CCL19, ATF5, POSTN, HSPA2, CALM1, CDCA4, H2AX, PSMD10, CCL2, ADH1B, SEL1L3, IRF7, IL7R,
ADRB2, CSRP2, CDC25A, SRSF5, CRIP1, H4C3, ENPP2, CD99, THBS1, DDX3Y, MX1, GSTA1, FASTKD5, CD52, HSPA1A, IFITM1, RRS1, POLR2L, CLU, CPA3

Gene set: LJP005 HS578T 3H-YM-201636-10
